Set: Lomustine-4.2 mg/kg in Corn Oil-Rat-Liver-0.25d
Species: Rattus norvegicus
Database: Enrichr library DrugMatrix
Set type: genes differentially expressed in rat or human cells and tissues after a compound
Resource: https://ntp.niehs.nih.gov/drugmatrix/

Up-regulated or higher (324):
Timm13, Grpel1, Tmem126a, Acta2, Pgrmc1, Rpl12, Aif1, Klkb1, LOC498277, Psmb7, Hadhb, Fmo1, Thada, Ubr4, Gamt, Ces1c, Pdia4, Retsat, Fkbp11, Rnf114, Smad5, Serpina7, Trim28, Lamtor4, Abhd14b,
Rpl10, Slc25a20, Sephs2, Araf, Slc3a2, Fabp1, Rps19, LOC100125365, Tns1, Lcat, Psme4, Ran, Idi1, Acsm2, Psma6, Mrps35, Degs1, Tarbp2, Sar1b, Msmo1, Stat2, Enpp2, Htra1, Hcfc1r1, Wbp2,
Slc25a10, C1qbp, Tmem14c, Eef1b2, Mrpl53, Gclc, Reep6, Rps6, Rdh5, Tmcc2, Hnrnpf, Mif, Nupr1, Rps10, Atp5po, Ebp, Cox7b, Ca5a, Mgst1, Dhrs1, Ndufb10, Acaa2, Hsd3b7, Mbl1, Hspb8,
Cyp2c22, Galnt2, Atp5mf, Fbp1, Hacl1, Rab29, Tmem218, Psmd6, Slc6a13, Eif2s1, Copz1, Atp5mc2, Slc27a2, Pitpnb, Acadl, Ppp2r1b, Phpt1, Babam2, Orm1, Serpind1, Ppm1a, Avpr1a, Eci3, Nsun2, Ubl4a,
Rpl10a, Ang, Tubb4b, Kmt2b, Itih4, Dnajc12, Rps15, Copz2, Uxt, Slc37a4, Alad, Fads1, Herpud1, Atp5pb, Rps3a, Slc2a2, Ccs, Alas2, Glyatl2, Akr1a1, Sult2a1, Tpt1, Sert1, Prdx2, Arg1,
Itih3, Phlda3, Nit2, Fn3k, Hoga1, Sdf2l1, Timm17b, Canx, Polr2i, Fads2, Rpl18, Rack1, Tmem147, Msrb1, Cbr4, Tsc22d1, Rpl32, Slc22a1, Swi5, Vkorc1, Gys2, Creg1, Snrnp25, Cd1d1, Serpina3c,
Furin, Bckdk, Tfg, Farsb, Mvd, Cpq, Dnajc3, Mtarc1, Hprt1, Tuba1b, Cavin3, Use1, Eif4e2, Acox1, Csrp1, Rpsa, Cox19, Usp2, Cbs, Pgk1, Ephx1, Wfdc2, Hp, Cyp7a1, Tars1,
Isca1, Pgam1, Coa5, Ctsc, Rcl1, Hmgcr, P4hb, Khk, Cdh1, Anpep, Pmvk, Psmc5, Slc25a33, Pabir1, Dctpp1, Clybl, Akr7a3, Pcsk6, Vdac2, Kcnt1, Tsku, Atp1b1, Pccb, Mst1, Plau,
Cldn3, Asgr2, Pdk1, Apoa1, Cyb5a, Tyrobp, Cp, Lamtor1, Dpys, Psma1, Bsg, Spp2, Prodh2, Tmem97, Ndufb8, Urah, Tbca, Copb2, Micos10, Glmp, Tm4sf4, Serf2, Trappc1, Serpina3m, Hrg,
Plec, Uqcrh, Pmm2, Vps29, Nr1i2, Osgin1, Me1, Tubb5, Tcp1, Ugp2, Sult1e1, Myh9, Naxe, Rpl39, Npm1, Stmp1, Rps17, Ca3, Gch1, Amacr, Fcna, Fasn, Eif2s2, Echs1, Rpl23,
Psmb10, Sc5d, Pklr, Pfdn1, Iah1, Cyp51, Selenow, Srd5a1, Tmem223, Lgals8, Aox1, Tmem256, Cd63, Mvk, Gc, Alox15, Ces1e, Selenop, RGD1565157, Nsdhl, Slc10a1, Rtl8a, Rdh11, Ctdsp1, Rpl6,
Psmb3, Tmem205, Ankrd46, C9, Mrps24, Cideb, Ibsp, Ugt2b15, Psma5, Popdc2, Prph, Baat, Atp5f1d, Comt, Proc, Cyp2e1, Hspe1, Txndc15, Nlgn2, Arpin, Cela1, Sec11a, Eif4ebp1, Slc25a3, C1qc,
Plg, Rnls, Tst, Erp29, Taldo1, Atp5mc1, Nqo1, Pfdn5, Abcc6, Dus1l, C4bpb, Asns, Sod1, Cyp3a18, Col18a1, Acsl3, Slc66a2, Gclm, Rnaset2, Akr1d1, Gstm1, Gsta3, Mpc1, Gda

Down-regulated or lower (276):
Aadat, Abcb11, Acaa1b, Acadm, Acadvl, Acox2, Acp2, Acsl1, Acsl4, Adh1c, Adhfe1, Adi1, Adora3, Adra2b, Adtrp, Afg3l2, Agxt2, Ahcy, Aifm1, Ak2, Akap4, Akr1c14, Alb, Aldh3a2, Aldh6a1,
Amfr, Ammecr1l, Anapc11, Ankrd13c, Apcs, Apoa5, Apoc1, Apoe, Arhgap8, As3mt, Asgr1, Asic3, Atg12, Atp5f1a, Atp5f1c, Atp5mc3, Azgp1, Bckdhb, Bri3, Btbd1, Btbd2, C13h1orf115, C2, C3, C8b,
Ccl6, Cd302, Cd74, Cdc50a, Cdh17, Cdo1, Cdv3l1, Ceacam1, Cept1, CES5, Chmp5, Chpt1, Cisd1, Cisd3, Clp1, Clpx, Clu, Cmbl, Cops4, Cops9, Cpb2, Cpeb4, Cpt1a, Crot, Cul3,
Cycs, Cyp2a2, Cyp2c11, Cyp2c6, Cyp2f4, Ddc, Decr1, Depp1, Dhtkd1, Dlc1, Dmgdh, Dnpep, Dpyd, Dstn, Dusp2, Dusp7, Ebpl, Echdc1, Echdc2, Ei24, Eif3h, Eif5, Emc10, Enpep, Enpp3,
Ephx2, Esd, Etfb, Ethe1, F10, Fabp7, Fahd2a, Fbxw5, Fgb, Fndc3a, Ftcd, Fth1, G0s2, G6pc1, Gbe1, Glod5, Glul, Gnmt, Grhpr, Gsr, Gsta2, Gucy1b2, Hadh, Hao2, Havcr1,
Hmga2, Hnrnpk, Hnrnpm, Hsd17b10, Hsd17b2, Hsd17b6, HSD3B, Hspa5, Hspa8, Icam1, Id2, Ier2, Inmt, Insig2, Irf2bpl, Isca2, Itm2c, Kat2b, Katnbl1, Kcna2, Pnp, Kti12, Kynu, Lage3, Lamp2,
Ldhal1, Lhfpl3, Lipc, Lmbrd1, LOC679725, LOC685548, Lrp1, Lsm14a, Ltap1, Maob, Map2k5, Mat1a, Mdh2, Mgat4b, Mpnd, Mrnip, Mrps5, Mtarc2, Mxd4, Myd88, Naxd, Ndfip1, Ndufa3, Ndufa5, Ndufs7,
Ndufv2, Net1, Nfe2l2, Nfib, Nme2, Nr1h4, Nrep, Nudt4, Nudt7, Oaf, Os9, Ostf1, Otc, Pah, Pcbp1, Pdia5, Pecr, Pemt, Perp, Pgap6, Pgrmc2, Phb2, Pld2, Pnpla2, Pnrc1,
Pon1, Pon2, Ppcs, Ppp1r3c, Ptpn11, Pts, Pttg1ip, Pxmp2, Pxmp4, Pyroxd2, Rab5if, Rai14, Rbm25l1, Rbm8a, Rfk, Rida, Rnase4, Rnf128, Rps20, Rrp7a, RT1-Da, Scp2, Sdc2, Sdf4, Sec63,
Selenoi, Serpina10, Serpina3n, Serping1, Slc16a1, Slc25a25, Slc25a30, Slc5a7, Slco2b1, Smim14, Smpd1, Sod2, Spcs3, Ssr3, Stac3, Stard10, Sult1a1, SULT1C1, Sumo3, Sypl1, Tacr1, Tgoln2, Tln2, Tm9sf2, Tmbim6,
Tmed10, Tmed7, Tmed9, Tmem176a, Tram1, Tsen34, Tspan12, Ttc13, Txn1, Txnip, Ubl3, Upb1, Uqcrc2, Urod, Uso1, Vdac3, Vegfa, Vmp1, Vps51, Vtn, Wbp1l, Xirp1, Yipf1, Zfand6, Zfp36,
Zfp36l1
